Set: PROKR2
Organism: Homo sapiens
Source: Harmonizome dataset CM4AI KOLF21J CRISPRi Gene Perturbation Atlas
Set type: gene perturbation
Association: gene-gene perturbation associations by differential expression of gene A following perturbation of gene B
Measurement: gene expression by RNA-seq

Increased expression (263):
MAP3K7CL, AZGP1, SH2D6, FOXR1, PAX5, TUBB1, MUSK, SFXN3, GYPB, MFAP4, KCNMB1, GIMAP4, OSGIN1, GPR151, TM4SF5, UCN, SLC5A9, NPAP1, PROKR2, USP26, FBXL8, IZUMO3, SLC46A3, CELF3, BTC,
ZNF662, SPINT3, SLC23A1, RFPL3, CRYGA, OXT, TAS2R13, CORO6, PRDM13, TSHZ1, ASGR2, CRYAA, MYL7, PRDM1, ZNF804B, LRRC63, LGR5, KYNU, ASMT, PTGER1, PCDH8, HCST, NLRP10, OR1L8, LCN12,
SPNS2, SMIM9, ZNF324B, DLX4, RAVER1, SPEGNB, SLC2A2, TMPRSS7, WDR64, TSPAN8, TBX10, OR7D2, LEKR1, GDF9, FGFBP2, SAMD15, CIROZ, FFAR1, CLDN14, KY, SMIM32, CIBAR2, VXN, TAFA3, KASH5,
CCDC198, CCN6, NSG2, ERVW-1, GBP4, ZNF726, PGA5, ALG10B, CELA2A, ACTL8, RS1, LBHD1, DPF3, FPR3, TBX22, SIX1, HLX, CST11, IL4I1, SLC6A18, PCDHA3, MAP1LC3C, CCDC13, MS4A13, ATP2B3,
CCR3, NPFF, MYOT, PRRT4, SLC9A3, SLC9A4, MSX1, CD48, CLIP4, LILRA6, DDX53, CT55, DCT, CROCC2, PPP1R14D, SP100, TRIM7, LY6G6D, CMPK2, CLEC4D, VTCN1, CD248, GH1, GH2, HUS1B,
GLT6D1, LRRC74A, HSPB2, KLHL10, DUSP26, GLT1D1, WFDC9, CYP8B1, TMEM132D, PCDHA13, GP5, C17orf107, HP, SMIM22, RORC, SIT1, KLK11, FOSB, FGB, COL9A2, DQX1, NR5A1, LY9, PNLIP, APOL6,
ACRBP, GHRH, PCDHGA3, LKAAEAR1, NPC1L1, PRG2, CD34, LAMB4, WFDC13, RASGRF1, LRRN4, LRRC24, GRM2, SPDEF, COX7B2, TPH1, CYSRT1, ITGA8, CD8A, APOA1, SERPINB3, CYP3A43, MUC17, CIB4, TGM1,
TAS2R46, GRAP2, C2CD4B, KCNK15, IL37, EXD1, DNAH8, OPN1LW, LOXL4, GPD1, KNSTRN, GNG3, CCDC183, CTTNBP2NL, SLCO2B1, MTREX, PSME1, MBOAT2, CCDC125, SEMA6D, RNF111, CDC42EP2, BBX, BAAT, CEP192,
ADRA1D, HNRNPA1L2, ZFYVE19, NAGS, TMIGD3, LHX8, CDRT4, NPIPA7, EMILIN3, ANKRD61, PLIN4, CYYR1, REV1, KLHL27, SERTM1, BICD1, IL17RE, RNFT1, DRICH1, HIVEP2, GPX2, UCP1, SAMTOR, RADIL, TFR2,
ANO5, STK24, PKP4, CFAP95, PPP1R13L, TRIM24, THAP11, ANKRD49, NLGN1, ATP1A3, KNDC1, CAB39, MGST2, CAMK1D, CRIPTO, SEC16A, FRMD3, TRAF6, ZNF624, EXOSC3, WIPI2, ATM, KALRN, C1QBP, PROM1,
CASD1, HSBP1L1, HYPK, CISD1, MAP1LC3A, MCM9, GGA2, ZNF462, TEAD4, KIFC2, RHBG, TIFA, PARD3

Decreased expression (141):
HBA2, FLT4, CCR9, SCIN, HSPA12B, ERICH6, ST8SIA4, F5, RAMP3, RBP5, TLR3, CYP4Z1, PRB3, EPN3, UPK3B, ITIH4, IL17C, PEDS1, FOSL2, MUC6, MBLAC1, TLL1, IFIT1B, BUD23, CCNI2,
TENT5C, PNCK, TF, EPHA10, CCNA1, DNAAF8, ZNF671, SSC5D, FMO3, SPINK14, HCK, AVP, CYP2J2, ASXL3, ELAC1, BIK, IGSF10, MGST1, COL14A1, LMO7, UTP14A, SUSD4, PIGX, CASTOR2, DESI2,
TBC1D12, NDUFB5, SAMHD1, MAEA, SNAI1, EXOSC7, CCDC124, DCDC1, KPNB1, TRIM54, LRRC39, PNMA6A, SERPINB4, LYSMD1, LPAR2, ZNRF3, ZNF486, DXO, CEACAM19, COL5A3, SEMA5A, WSB1, SLC10A3, NUTM2E, KLB,
RASSF9, CARD14, LANCL2, GPR82, RAB34, GPR27, DCHS2, HYAL1, MAFF, MUC19, ERICH5, BLOC1S6, TCF24, ZBTB7C, CEACAM1, TJP3, SYPL1, CA13, RPS16, MPLKIP, TRDMT1, MTRFR, MYL12B, AKAP17A, ZNF81,
CTTN, CYREN, ZNF554, RPL9, MANSC4, KANK4, ZNF736, RAB29, SH2B3, LRCH1, FEZF1, SORCS3, MATN1, RBMX2, NR3C1, ZNF92, SMIM29, TRIP4, CERCAM, ASPHD1, USP31, SPTLC1, PPP1CB, BAG2, AEN,
TENT5A, CFAP20DC, TNFRSF1A, DHX37, POLR2A, TLE5, RPS15, FTCDNL1, LCA5, LPIN2, SIAE, NOPCHAP1, SLC7A7, MSS51, RHNO1, ZFP69
